Organism: Homo sapiens
Source: KnockTF
Method: differential expression after knockdown or knockout of a transcription factor or cofactor; direction is not given

Most changed genes, in the source's order (500):
GATA3, CYP17A1, HEPHL1, DPYSL3, KNDC1, FAIM2, KEL, HMGCS2, CHI3L1, FBXW10, PLG, GBA3, SLC17A1, MICAL2, CHRDL2, MUC5B, PTPRE, HRG, TINAG, PRF1, CFAP263, ACAP1, PRG4, AKT3, ZNF595,
MYLK2, CNTD1, BAAT, ANGPTL3, FGL2, HBE1, PGM5, KIRREL1, UGT1A3, ARHGAP6, PTPRC, LRTM2, H2AC14, HAO1, CPM, SLIT3, H2AC20, TNS4, SPP1, HTR1D, TAL1, FABP6, ADH1B, AHNAK2, ECM2,
BCHE, ABCA6, TCN1, ATP2C2, GOLGA6A, HSPA6, SAMD12, CD163, PKHD1L1, STON1, SLC26A3, SLC17A3, MDFI, GNAO1, FBXO39, ZNF488, ACSM2A, CLUL1, SH2D3C, UST, CLEC18B, GJA1, ANO5, VAT1L, KRT20,
MEP1A, SFRP5, COL13A1, NGFR, NCAM2, PIK3R2, PGLYRP2, SLC22A25, ST6GALNAC2, CDH17, GSTP1, CALML6, SHROOM4, HJV, TAGLN3, HEATR4, TBC1D26, CYP26B1, PTK6, PHEX, DKK2, SCN4B, HPGD, FBLN5, SLC7A8,
EYS, FGF9, ITGAX, TMOD4, CARD16, VNN3P, PLA1A, ECSCR, SNCG, KLKB1, GC, KLF2, CXCL1, PAX2, ESR1, ADA2, ADAM8, RADIL, NSD1, AGBL4, C2CD4A, SERPINA9, MMP23B, UGT2B11, LRRC36,
SLCO2A1, UGT2B15, LOC93432, NEBL, SLC26A4, AMH, CDH26, CDH8, NRSN1, GRIN2C, MMRN2, JAKMIP2, SPAG5, SPMIP6, SLC26A9, CYP2S1, GFI1B, RTBDN, MEF2C, H3C3, IRF4, SPTBN5, FUT1, ALDH1A3, TMEM212,
LDLRAD2, FAM99B, PFKFB3, LCK, NRGN, TRIM9, SPEF1, CCDC74B, TIE1, CYP2B6, SCN4A, ACTN2, LRAT, CLEC10A, NPFF, ARHGAP23, CXCL2, SLC4A8, PDE6C, PATL2, ACSM2B, MT1A, HSD17B6, HMMR, NES,
SEZ6, JHY, CDH6, CAGE1, CLCNKA, MND1, CLDN14, FAM47E, ITIH1, COL17A1, PRAME, PLCB4, EPB41L4A, COL4A2, FSIP1, PDCD1, SLF1, CPLX2, CEP152, CRIP1, KRT17, DKK4, PRKCG, PTPRN2, DNAH1,
LAPTM5, COL1A1, SPA17, ZMPSTE24, MCOLN3, ARHGAP28, SCG3, BMP2, DUOX2, FLACC1, CPAMD8, FBLN2, TDRD12, B3GNT4, NPY6RP, TNF, ERCC6L, BIRC7, PDX1, TOP2A, ERC2, JAM3, SPATA31H1, UGT1A1, ITIH4,
NUDT15, SLC2A3, UGT2B4, RPS6KA2, NEK2, IL33R, NAV1, BUB1B, SNAI2, TMEM92, PALM2AKAP2, S100A3, RASL11A, CRABP2, COL5A1, MAP1A, DOK7, KIF18A, SPOCK1, PTPN7, PTTG1, CENPF, CRISP3, ARHGEF10, GNAT2,
CACNA1B, B3GNT7, TNFRSF11B, SLC16A9, ITGAM, EMB, NPTX1, GRIN1, ACTN3, GCNT1, ALDOB, RDH12, PPFIA4, LOC643201, KIF14, CHEK1, RBM11, ZNF695, VANGL2, VILL, CBY2, C18orf54, CEP55, NCAPH, WIPF1,
SKA1, HLA-B, SHBG, FAM169BP, PLP1, RAD18, MEI1, C1orf210, SKA3, CPLX1, GBP3, COL11A1, PDZD4, DCT, RGS17, CCDC80, PLCD4, ARHGEF6, RSAD2, GCM1, STRA6, SYCP3, MUC4, ADAMTS16, ADAMTS3,
COL6A3, TMPRSS5, FUT2, MACC1, MYL4, CGN, HABP2, GOLM1, UHRF1, EXTL1, PDLIM4, CCDC148, NUF2, AFAP1L1, INA, BRCA1, PLEKHG1, A1BG, PLA2G2A, RHOH, CDH5, RPLP0P2, CTSE, CDC20, LRGUK,
BNIPL, SLC25A47, KCNF1, HTRA1, BUB1, LRRK1, MCM10, NDC80, NCAPG, GLIPR2, ANLN, CTSO, EPSTI1, TPX2, XKR9, MFSD2B, CCN6, UPP2, DCHS1, EXD1, NSUN7, GREM2, TNFAIP2, CYRIA, HJURP,
MKI67, TMEM151A, BIRC5, ANKRD53, KIFC1, HS6ST2, ELFN1, SYCE1L, RAD51, TRPV3, CYP2E1, PPP1R3F, FGF1, SLC8A2, CCDC136, KCNH3, ABCA9, TIMP4, SPIB, CDCA8, DLGAP5, MELK, IZUMO1, BIN1, TTC9,
RCAN2, ALG1L1P, TFR2, CDC42EP5, SHISA4, PRSS8, CD207, ENPP7, EXO1, F12, MYO1G, ADAMTS14, PFDN4, MCM5, IL11RA, LEMD1, H2BC18, DEPDC1, DAAM2, BGN, SRP9, FANCI, CCNB2, CDC25C, MEIS3,
DLX3, DIAPH3, CBLN4, CTNNA2, SNPH, KLF8, OIP5, TYRP1, IL10RA, SIPA1L2, CCRL2, HIVEP3, BCL11B, MCHR1, DLL4, KLHDC7B, ENTPD1, PIF1, MYH15, AGTR1, CER1, GLT1D1, KCNE4, PPM1J, KCNJ3,
GEM, CXXC4, DCLK2, SYNPO2, XKR3, SLCO3A1, PTPRT, ARC, MEG3, FER1L6, LINC02381, TMEM38B, THTPA, S100A4, APOBEC3B, KIF20B, CHAC2, ZNF93, RBP2, SOD3, CHAD, GABBR1, ADORA1, FNDC5, TCOF1,
CCNA2, MTBP, SORCS2, PRC1, FOXN4, RAD51AP1, MCM2, SLC4A3, E2F8, IQSEC2, C6orf141, CACNG4, FHDC1, DDX10, CDC45, TUBA1A, CCR7, MYBL1, NRXN3, ATP4A, ELOVL4, CAPN11, IFI27L2, AQP8, MAG,
C1GALT1, OBP2A, HAL, CNTN1, RAPSN, NUSAP1, SPC25, KLK6, SLC38A4, MFSD6, SGO1, MAP2, CIP2A, ARHGAP11A, H4C8, EIF4G2, TBX15, TK1, TRIP13, ID3, IGSF3, MAGIX, PBLD, NCAPG2, PLIN1

Perturbed factor: TARDBP (DataSet_02_116)
